Dexfenfluramine-29 mg/kg in Water-Rat-Heart-1d
Rattus norvegicus, Enrichr library DrugMatrix

Set type: genes differentially expressed in rat or human cells and tissues after a compound
Resource: https://ntp.niehs.nih.gov/drugmatrix/

Up-regulated or higher (272):
Cpt2, Nptxr, Vps51, Swi5, Hibadh, Gfm1, Pttg1ip, Dcn, Ybx1, Inhbe, Lmcd1, Tacr1, Psmd4, Napa, Acacb, Alpk3, Tln1, Psmc1, Afg3l2, Rras2, Acat1, Ppp1r3c, Hadh, Dock9, Pdk4,
Wdr45, Rhoa, Nploc4, Palm2akap2, Ppm1b, Higd2a, Csrp3, Mmp2, Ddx6, Cavin1, Mrps16, Rac1, Fmc1, Adora3, Tnni3, Sorbs1, Pgap6, Cox5a, Herpud1, Ndufa10l1, Khdc4, Mfge8, Acadl, Slk, Spag9,
Acox1, Chkb, Plekhb2, Ptgr1, Kcna2, Pelo, Acta1, Apoo, Chst10, Tsc22d1, Dnajb6, Slc2a4, Mfn1, Nnt, Arhgap21, Mylk3, Tnnt2, Cnot8, Txnip, Ciapin1, Ctsd, Ppp1cc, Pabir1, Ivns1abp, Ndrg4,
Cpt1b, Hspb8, Npc2, Penk, Asah1, Got2, Hprt1, Mrpl16, Lamp2, C1h19orf81, Sesn1, Ywhag, Adprhl1, Ibsp, Psmc5, Gpihbp1, Akap1, Khk, Wbp2, Rrad, Scn7a, Pbld1, Zbtb7a, Obscn, Abhd18,
Nexn, Pkp2, Nfib, Ghdc, Dapk1, Tmod1, Retsat, Mlycd, Csde1, Myh11, Carhsp1, Dusp2, Cpeb4, Mcee, Cyp4b1, Mrps23, Psme4, Cdc50a, Ccn2, Creg1, Tor1aip1, Clu, Alas2, Rab11fip5, Glod5,
Cep85, Hrg, Cyp2e1, Ndufaf8, Tceal9, Marchf6, Faap24, Gpc1, Nlgn2, Tnfrsf12a, Ldhb, Mgat3, Kmt2b, Cycs, Akr1b1, Kcnt1, Mrps27, Atp5pb, Coa5, Pklr, Xirp1, Rpl6, Hspa8, Golga4, Isca1,
Scn4a, Uqcrc2, Mag, Cryab, Cdv3l1, Ugp2, Perp, Ezh1, Slain2, Adamtsl4, Psma1, Gstp1, Auh, Prkar1a, Ldha, Med1, Suclg1, Lias, Ddc, Capn15, Npm1, Ube2b, Hipk2, Fmo1, Cd63,
Casq2, Ttc1, Fxr2, Pnrc1, Tspan12, Bag3, Clic5, Tns1, Phldb1, Eif4ebp1, Ppfibp1, Mgst1, Igfbp3, Lamb2, Hmga2, Ckm, Araf, Ctsf, Lrg1, Dsp, Bsg, Pnpla2, Plpp3, Hspb7, Cdc5l,
Psmd3, Pacsin2, Klf9, Cpd, Optn, Kel, Dusp11, Hadhb, Echs1, Slc38a2, Srsf5, Acads, Myadml2, Prdx2, Cd36, Selenop, Slc6a8, Ppm1a, Lamtor1, Nol3, Mtus1, Slpi, Coq10a, Slc25a20, Ak3,
Maf1, Bag6, Trim72, Idh3g, Adra1b, Pecr, Dlat, Tcp11l2, Plpbp, Gpx3, Pfkm, LOC120101643, Smad5, Pdk1, Pcmtd2, Dnajb9, Nek7, Pln, Ypel3, Retreg1, Canx, Mybpc3, Ccnd2, Pdia3, Prph,
Kmt5a, Baat, Pdk2, Pccb, Plekhf1, Nop53, Sorbs2, Wnk1, Kdelr1, Sptbn1, Fh, Cdkn1a, Rgs5, Parm1, Ndufb8, Acsl1, Popdc2, Sert1, Prodh1, Eci3, Trim63, Ppp1cb

Down-regulated or lower (327):
Abca1, Acaa2, Acadm, Acta2, Adam15, Agl, Akr1a1, Akt1, Alas1, Alkbh3, Anapc5, Anp32e, Anxa1, Apln, Arid2, Arl1, Armcx2, Atp1b1, Atp5f1a, Atp5f1c, Atp5f1d, Atp5mc1, Atp5mc2, Atp5mc3, Atp5mf,
Atp5po, Babam1, Bckdhb, Bola3, Bpnt1, Btbd1, Btf3, Bzw2, C19h1orf198, C1qbp, Calm2, Calm3, Casq1, Cav1, Cavin2, Cavin3, Cd74, Cdk19, Cfap20, Cfl1, Ciao2b, Cidea, Cisd1, Cisd3, Clic2,
Col4a1, Col4a5, Col5a1, Col5a3, Col6a1, Col6a3, Cops6, Cox14, Cox7a2l, Cox7b, Cox8b, Cs, Ctbp1, Cuta, Dab2ip, Ddit4l, Ddx27, Dennd5a, Depp1, Dhrs7c, Dis3l, Dlc1, Dmac1, Dnajc15, Dnpep,
Doc2g, Dpagt1, Dram2, Dusp7, Dynll1, Dyrk2, Ednra, Eef1b2, Eef1g, Eef2, Efnb3, Egln1, Ehd1, Ehd2, Ehd4, Eif4a1, Eln, Emc10, Esd, Etfb, Fads3, Fbxw5, Fez2, Fhl1, Fhl2,
Fitm2, Flna, Fuom, G0s2, Gars1, Gask1b, Gnat3, Gnb1, Gpcpd1, Gspt1, Hacd1, Hcfc1r1, Hhatl, Hikeshi, Hk1, Hltf, Hmgn3, Hnrnpm, Hspe1, Idi1, Ifngr1, Igfbp5, Inha, Ints14, Iqsec2,
Irx4, Itgb1bp2, Itm2c, Itpa, Kat2b, Kcnk2, Kgd4, Klhl41, Pnp, Lamtor4, Laptm4b, Ldb3, Ldhal1, Lix1l, LOC312678, LOC685548, Loxl1, Lsm5, Ltbp4, Lynx1, Man1c1, Mcrip2, Mdh1, Mdh2, Mef2a,
Mesd, Mfap5, Mgp, Micos10, Mknk1, Mlip, Mmp15, Mpc1, Mrfap1, Mrpl17, Mrpl18, Mrpl28, Mrpl4, Mrpl42, Mrpl45, Mrps12, Mrps25, Mrps33, Mrps7, Mxd4, Myadm, Myl3, Nap1l4, Ndufa3, Ndufb10,
Ndufb11, Ndufb5, Ndufb7, Ndufs7, Ndufv2, Ngdn, Nid2, Nme2, Nrep, Nudt4, Ola1, Ostf1, Pacc1, Paqr6, Park7, Pcbp1, Pcolce, Pcsk6, Pdlim1, Pdlim3, Pdlim4, Pdp1, Pfdn1, Pfkl, Pgam1,
Pgk1, Pgm5, Phb2, Phospho1, Pitpnb, Pkdcc, Pkig, Pla2g5, Plcg1, Plpp7, Plxnd1, Pmm2, Polr2f, Postn, Ppa1, Ppif, Ppp1r14c, Prc1, Prelid1, Psma4, Psmb3, Psmb4, Psme1, Psme2, Ptgis,
Ptgr2, Ptpa, Ptpn11, Pts, Rab11b, Rab3a, Rack1, Rarres2, Rbis, Rbpms, Rbpms2, RGD1561181, Rhoc, Rnasek, Rnf10, Rnf128, Rnf7, Rnpep, Rpl10, Rpl10a, Rpl21, Rpl23, Rpl32, Rpl39, Rps11,
Rps15, Rps17, Rps19, Rps20, Rps3a, Rps6, Rps8, Rpsa, RT1-DMb, Rtl8a, S100a13, S100a16, Sae1, Sdcbp, Sdhb, Sdhd, Sec11a, Selenof, Selenow, Serbp1, Sf3b2, Sh3bgr, Slc25a4, Snrnp27, Snrpb,
Snw1, Sparc, Srm, Stat3, Stmn1, Sub1, Tagln2, Tarbp2, Tbca, Tcp1, Tfrc, Thada, Thap3, Timm13, Timm17a, Tjp1, Tmem126a, Tmem134, Tmem147, Tmem14c, Tmem50b, Tmem65, Tomm22, Tpm4, Tppp3,
Tpt1, Trak1, Trap1, Trim35, Tsc22d4, Tsen15, Tsen34, Tspan3, Tuba1b, Tubb4b, Tubb5, Txn1, Ube2z, Uncx, Uqcrh, Usp28, Usp5, Vdac3, Vim, Wdr1, Wdr83os, Wls, Wsb2, Ythdf3, Ywhah,
Zeb1, Zfand6
